Organism: Homo sapiens
Source: Harmonizome dataset LINCS L1000 CMAP CRISPR Knockout Consensus Signatures
Set type: gene perturbation
Association: gene-gene associations by differential expression of gene A following perturbation of gene B
Measurement: gene expression by L1000 assay

Increased expression (249):
ZMIZ1, POSTN, TTN, ZIC1, COL3A1, LIMCH1, DYNLL1, DPYD, DLK1, RTN2, CACNA2D2, SPRY1, TGOLN2, SEPTIN10, PEG10, ADGRL2, PLAGL1, SLIT2, TXNDC9, CELF2, GLS, SCG5, MAGEA3, RERE, COL1A2,
CLGN, CD320, CHI3L1, TNNC1, ZBTB16, NOTCH2, PDZD2, ABCC4, FOLR1, NBPF10, MGLL, NECTIN3, ANPEP, KLHL41, TNNI2, MACF1, MBNL1, TNS1, PCDH17, HMGCS1, PFN2, CKM, CXCL14, XIC, HMGN3,
CCP110, SGCE, FABP4, PHACTR2, GPC3, SLC26A2, ADGRF5, IL1R1, ACSL4, SCUBE2, PDGFC, ITPRID2, SAMSN1, SPRY2, GOLGA8H, DDAH1, ABAT, RNASE1, UGDH, GGH, TNNC2, PDGFRA, DDR2, PNMA2, CLIC5,
SYNM, DHCR24, ZEB1, TRIO, LRIG1, RGL1, WWC3, CYBRD1, NAV3, ABL1, SNX7, ANK2, ADIPOR2, CD164, EMP2, MEIS2, ACTA1, MYL1, SMARCA1, CIT, ANKRD27, EIF4G3, XYLT1, AKR1C2, MYBPC2,
LRRC17, PBX3, FGG, NCOA1, CHD7, WT1, ENPP4, CPM, FRZB, TMED5, FBN1, ADGRA3, LUM, COL4A5, HAS2, SLC35E2B, SLC39A6, HPGD, CBX5, IPO9, SOX11, SLC7A8, OXTR, CPE, CDC20,
TGFBR3, ACSL3, RTN1, RPIA, IARS2, SHOX2, HCRTR1, PMP22, NCKAP1, MYL2, KIF14, AGPAT5, AKR1C1, AKAP11, MYL11, HAT1, KIF18B, SKP2, TNS3, SMC1A, SLPI, MGP, TUBGCP3, USP1, REEP1,
SOCS5, MT1M, RPA3, KCNJ2, ACSL5, GOLGA8A, WIPF1, CLEC3B, ID4, TNNI1, IQGAP2, PRKAR1A, PDZRN3, BRD4, BUB1B, SCARB2, CD302, RPS6KA2, NFASC, MTRR, PDGFD, CRIM1, ENG, LAMC1, ELN,
PENK, PPP2R5E, RHOBTB3, CHKA, SMC2, NACC2, MSH2, KCNK3, RTN3, PRR16, ITGA4, RAB8A, WWTR1, LAMP2, MB, HACD3, TYRP1, TMT1A, GATM, KIF5B, TENT4A, TSPAN7, FAM110B, ADARB1, UTRN,
CRISP3, CCNA2, STARD13, ZNF423, SMC3, MAD2L1, GNG11, PPL, NR3C1, STC2, CAMSAP2, SERPINB8, SMG7, ENO3, LMO3, NHLRC2, BCAT2, SUCO, NAA40, KPNB1, MMP2, DMXL2, USP13, PLA2G4A, FNDC3A,
AKR1C3, EFNB2, ZBTB18, RGS4, PLSCR4, HERC2, PTGIS, TNKS, PLCE1, CTNND1, KRT23, PANK3, TSPYL5, NNT, TCTA, SOSTDC1, TIMP3, IGF2BP3, BCAT1, ADAM9, HIPK3, CREB1, A2M, SENP6

Decreased expression (249):
CSTA, S100A10, RPS4Y1, TUBB2A, TFF1, RAI14, TSPAN1, GRB7, SERPINB5, ATF3, TMPRSS4, PSAP, CAMK2N1, MMP9, PLAU, BAMBI, DMTF1, TCN1, PCNA, SAT1, EEF1D, TNFSF10, GMDS, LYZ, NDRG1,
MAL, LTB, CEACAM5, ELF3, CDC42, OAT, SERPINB6, ISG20, SLC25A6, KRT15, ANXA2P2, EIF5A, TBX3, E2F2, CDH1, HPRT1, ANXA2, EPCAM, EIF3I, FXYD2, SOX4, SNHG32, RAB25, IL1RN, BPHL,
REG1A, CST1, HEBP2, SLC6A8, KRT13, IRF8, S100A8, PHLDA2, MARCKSL1, RPL14, KLF6, CDKN1A, SCAND1, RARRES1, AHCY, RGS10, CRYBG1, TRIM29, AMIGO2, BLVRB, BIK, COL10A1, ERAP2, CTSB, MMP10,
GSTZ1, TM4SF4, REG3A, DEFB1, IFT20, CA2, HSPB1, H1-10, MMP12, MUC5AC, ACTG2, IFI27, ERP29, S100A14, PMEPA1, RPL36, HOXB7, PTGES, VIM, IER2, TSPAN13, C19orf53, RNASET2, EYA2, GABARAPL1,
GM2A, AOC1, GAPDH, NT5DC2, EZR, CLDN7, BTG1, MPHOSPH8, TRAF4, DHRS3, CLTB, CST3, BPGM, KRT81, ABCG2, TAP1, RPP40, DNAJC7, FA2H, LAMC2, IRF7, NUDT4, HMGA1, CRIP1, GBP2,
CRK, CXCL3, BTF3, PI3, INA, PWP1, NKX3-1, GABRP, FERMT1, SMAD3, SSR4, GZMK, CXCL10, ITGB4, LSM7, MCAM, PLIN3, ZNF277, REXO2, H2AC25, SNRPB, DAXX, ST14, HERPUD1, RUBCNL,
SERPINB9, NLRP2, MSMB, MYRF, RNF125, PLEK2, CIAO3, CAST, BLNK, RPS14P3, U2AF1, CXCL5, AGR2, GSTO1, EEF2, RAB11FIP1, COPE, PITX1, DDIT3, CD27, ALDH5A1, ECM1, KDM5D, FOXG1, TCIM,
EIF2S3, DKK3, BUD31, SUGCT, MICA, FLNA, DNAJB9, COG7, RNASE2, SPINT2, NSFL1C, EIF1AY, HBEGF, LEFTY1, CCNB1IP1, RPS9, ZW10, PTHLH, NPIPB3, IGBP1, SDF2L1, CNN1, PSMD3, CLEC11A, RGS13,
TCF7, DLST, CD14, TRIB2, SNCAIP, VNN1, LSR, SET, DGKA, DSP, MMP11, KRT8, GCNT3, G0S2, SPRR3, ATG3, SRC, CCNB1, KCNN4, S100A9, EIF3F, ARPC3, DDIT4, TNFAIP2, NQO2,
UBE2G2, TOB1, TMED9, TUFT1, CD9, WARS1, HSD17B8, TRH, EIF3G, HOXC6, NEU1, RFNG, HLA-B, COX4I1, TAGLN2, NSA2, ETHE1, SERPINB1, ATP5MC2, ZYX, SEC61B, SLC4A1, CARHSP1, LGALS3

Set: GIMAP6
GTPase, IMAP family member 6. This gene encodes a member of the GTPases of immunity-associated proteins (GIMAP) family. GIMAP proteins contain GTP-binding and coiled-coil motifs, and may play roles in the regulation of cell survival. Decreased expression of this gene may play a role in non-small cell lung cancer. Alternatively spliced transcript variants encoding multiple isoforms have been observed for this gene, which is found in a cluster with seven additional GIMAP genes on the long arm of chromosome 7. [provided by RefSeq, Sep 2011] (NCBI Entrez Gene Database, 474344)
Link: https://ncbi.nlm.nih.gov/gene/474344
